CPC001 PC3 24H-am 404-10.0
Homo sapiens, Enrichr library LINCS L1000 Chem Pert

Set type: genes differentially expressed after treatment with a drug or compound
Resource: https://clue.io/

Up-regulated or higher (10):
- AASS (aminoadipate-semialdehyde synthase)
- L1CAM (L1 cell adhesion molecule)
- MAPKBP1 (mitogen-activated protein kinase binding protein 1)
- XK (X-linked Kx blood group antigen, Kell and VPS13A binding protein)
- ZNF148 (zinc finger protein 148)
- ERGIC3 (ERGIC and golgi 3)
- LARP1 (La ribonucleoprotein 1, translational regulator)
- ZZEF1 (zinc finger ZZ-type and EF-hand domain containing 1)
- C6orf62 (chromosome 6 open reading frame 62)
- CASKIN2 (CASK interacting protein 2)
